Striatum RNA M24 Module (Darkgrey) PMID26900923
Homo sapiens, Enrichr library HDSigDB Human 2021

Study: PMID:26900923
Set type: gene signatures collected for Huntington's disease research
Resource: https://www.hdinhd.org/

Genes (204):
NTSR1, SH2B2, SPHKAP, USP27X, TAC3, ZAN, ESR1, TCERG1L, LHX6, ERVFRD-1, OTP, KCNC4, ATP2C2, IL31RA, PNMA8B, GPX3, TMEM132E, TERT, PCDH8, SLC35F4, ELFN1, TNFRSF8, MC4R, GABRQ, EPHA5,
NRP2, ECEL1, KCNG2, SYN2, HRH1, MBOAT7, TMEM130, NGB, SLC1A6, VAT1, BRS3, IQSEC3, UCN3, GPRIN2, IRS4, PTH2R, SDK1, FXYD6, DOC2A, LRRN4, ARL10, NPY2R, SLC39A6, PRLR, CABP7,
RASAL1, GABRA5, VWA5A, SCN5A, PRMT2, TMIE, PLCZ1, ATG9B, ARHGAP36, MAGEL2, KIRREL1, ERN2, WDR6, ALDH3B2, PLXNC1, RXFP3, NOG, SUSD2, ZCCHC18, TTC39C, GAL, PLCXD3, RPS15A, RSPH9, RXFP2,
SSTR1, ZFP57, GRPR, AHI1, CRH, CADPS2, NDST4, HCRTR1, USP51, PCSK4, GLRA3, FHL1, F2RL2, RTL9, ATP2B4, ZCCHC12, TRIM62, CHRM5, GPR101, SCML4, DIO3, PCDH18, LYPD1, TRPC4, ARHGAP6,
CADM1, SHISAL2B, GUCY2F, CHRNA2, SCN10A, SCGN, OTOF, PEG10, EBF4, COQ8B, MAB21L2, CALCR, KCNJ5, NNAT, CHRNA10, ESR2, CELF6, SEMA4F, PTPRU, MEGF6, GAA, COL6A1, TRHR, HTR1A, LBHD2,
N4BP2L1, NYNRIN, UNC5D, RASGRF2, SAMD7, SKOR1, PNCK, RASSF10, SEMA3C, TRHDE, NDN, CHODL, SYTL4, GCK, LRP8, CELF4, FXYD6P3, PLXNA3, SLC7A3, CSTF2, NTS, SIDT1, TOP1MT, PRSS30P, CRHR2,
NTN1, CGN, GPR50, GLP1R, NECTIN2, ADCYAP1R1, DTX4, PNMA3, USP11, KLHDC8B, BAIAP3, CATSPERG, OLFM4, OPTC, PRKG1, THSD7B, PDE11A, ANKFN1, PDZRN4, PDE1A, ATG9A, FBXO10, GRHL1, GRB10, HAP1,
PANX1, HCN1, CPNE6, UPK1B, GABRE, TMEM215, DLK1, PRR36, TMEM200A, DGKK, RWDD2A, SERTM2, MOXD1, ADRB3, MDGA1, STK32B, GABRG1, CARTPT, HPCAL1, GPC3, CYP26B1, ADCY2, RIMKLB, CNTNAP4, TMEM26,
IGSF10, CBLN4, IMPACT, SAMD3
